Organism: Homo sapiens
Source: Enrichr library LINCS L1000 Chem Pert
Set type: genes differentially expressed after treatment with a drug or compound
Resource: https://clue.io/

Up-regulated or higher (128):
NOS2, RFNG, IMPG1, DOCK2, LDOC1, ID4, MACO1, ETF1, CCDC92, NR0B2, RNH1, TGM2, TCF3, ADSL, COPZ1, CDC27, ATOSB, PPP1R7, NPHS2, DTX2, ATXN2L, DPT, ACAA2, CDIP1, RASA1,
IGHM, CD44, INTS3, ERG, OPRM1, ATP6V0A1, KCND3, LAMB4, NCAM1, SCRN1, NR3C2, TGFB2, NABP2, APOOL, IL22RA1, ALG8, ANKRD34C, MTMR7, ALMS1, LHCGR, IQCC, CCDC7, ZNF132, NPHS1, DKFZP434A062,
ATXN10, NR3C1, ALPK1, PGM5, NFIB, ADCY9, IGFALS, ID2, HIC2, IPO7, ACVR1B, BCKDHB, ID3, PROM1, ZNF821, PNP, ITGA2B, CNOT3, PHC1, TM9SF1, RREB1, CIB2, FGFR3, TIPARP, CDH6,
ASS1, LILRB3, AGER, AFF1, MTMR8, RETREG2, PPFIBP2, TRPM3, UTP14A, KLHDC8A, IFT81, BBLN, EI24, GRK6, CNOT8, CD164, ITGA8, CARMIL1, ZBTB24, EID1, APOE, FGF14, XK, XBP1, ANK2,
PTMA, CDK10, ADAM17, ODR4, CLCNKB, IER3IP1, IGF2R, IL12A, IL1R1, CCND2, ADGRV1, NR4A3, GTF2H2B, KRT4, DOCK6, CPSF7, ZNF512B, IFI44L, SHTN1, AVEN, TM4SF1, RENBP, ITPR1, CCDC91, ITGB4,
OR10J1, TMEM161A, IL16

Down-regulated or lower (143):
- FKBP4 (FKBP prolyl isomerase 4)
- SDHB (succinate dehydrogenase complex iron sulfur subunit B)
- SH3BP5 (SH3 domain binding protein 5)
- FLAD1 (flavin adenine dinucleotide synthetase 1)
- PCM1 (pericentriolar material 1)
- CHI3L1 (chitinase 3 like 1)
- AGPAT4 (1-acylglycerol-3-phosphate O-acyltransferase 4)
- ICAM3 (intercellular adhesion molecule 3)
- APLP2 (amyloid beta precursor like protein 2)
- ALX3 (ALX homeobox 3)
- CLCN3 (Cl-/H+ antiporter 3)
- CADM4 (cell adhesion molecule 4)
- ANGPTL2 (angiopoietin like 2)
- DEPDC5 (DEP domain containing 5, GATOR1 subcomplex subunit)
- DNALI1 (dynein axonemal light intermediate chain 1)
- HAS1 (hyaluronan synthase 1)
- BIN1 (bridging integrator 1)
- CTSW (cathepsin W)
- CYP4A11 (cytochrome P450 family 4 subfamily A member 11)
- ERAP1 (endoplasmic reticulum aminopeptidase 1)
- ELAC1 (elaC ribonuclease Z 1)
- CSN3 (casein kappa)
- MYRF (myelin regulatory factor)
- ASMTL-AS1 (ASMTL antisense RNA 1)
- CASP3 (caspase 3)
- CHIC2 (cysteine rich hydrophobic domain 2)
- KHDC4 (KH domain containing 4, pre-mRNA splicing factor)
- DMAC2L (distal membrane arm assembly component 2 like)
- CCND3 (cyclin D3)
- AKAP13 (A-kinase anchoring protein 13)
- KIF14 (kinesin family member 14)
- TMCO1 (transmembrane and coiled-coil domains 1)
- HELZ (helicase with zinc finger)
- PUM2 (pumilio RNA binding family member 2)
- ATP5MJ (ATP synthase membrane subunit j)
- ARL4D (ARF like GTPase 4D)
- APOM (apolipoprotein M)
- CCN2 (cellular communication network factor 2)
- BSPRY (B-box and SPRY domain containing)
- CUL9 (cullin 9)
- GABRA4 (gamma-aminobutyric acid type A receptor subunit alpha4)
- DNAJA3 (DnaJ heat shock protein family (Hsp40) member A3)
- GADD45A (growth arrest and DNA damage inducible alpha)
- STAT3 (signal transducer and activator of transcription 3)
- ZNF586 (zinc finger protein 586)
- PTPRK (protein tyrosine phosphatase receptor type K)
- SKIC2 (SKI2 subunit of superkiller complex)
- LPGAT1 (lysophosphatidylglycerol acyltransferase 1)
- DENND1C (DENN domain containing 1C)
- EED (embryonic ectoderm development)
- ANXA5 (annexin A5)
- NR1I2 (nuclear receptor subfamily 1 group I member 2)
- FDFT1 (farnesyl-diphosphate farnesyltransferase 1)
- HEG1 (heart development protein with EGF like domains 1)
- ARL15 (ARF like GTPase 15)
- ADCK2 (aarF domain containing kinase 2)
- DPP6 (dipeptidyl peptidase like 6)
- HDGFL3 (HDGF like 3)
- ARHGAP25 (Rho GTPase activating protein 25)
- SPEN (spen family transcriptional repressor)
- PLAAT1 (phospholipase A and acyltransferase 1)
- RPN1 (ribophorin I)
- BCR (BCR activator of RhoGEF and GTPase)
- CD63 (CD63 molecule)
- SFN (stratifin)
- ATP8B4 (ATPase phospholipid transporting 8B4 (putative))
- CDC25B (cell division cycle 25B)
- LYRM1 (LYR motif containing 1)
- HOXA2 (homeobox A2)
- EGFR (epidermal growth factor receptor)
- COL9A2 (collagen type IX alpha 2 chain)
- ARL1 (ARF like GTPase 1)
- SESN1 (sestrin 1)
- CDKN1C (cyclin dependent kinase inhibitor 1C)
- KLHL21 (kelch like family member 21)
- DNASE1L1 (deoxyribonuclease 1 like 1)
- FTCD (formimidoyltransferase cyclodeaminase)
- ESR1 (estrogen receptor 1)
- CTRL (chymotrypsin like)
- WASHC5 (WASH complex subunit 5)
- ANKRD10 (ankyrin repeat domain 10)
- DAXX (death domain associated protein)
- C3 (complement C3)
- PSMD2 (proteasome 26S subunit ubiquitin receptor, non-ATPase 2)
- JADE2 (jade family PHD finger 2)
- GUCY1B1 (guanylate cyclase 1 soluble subunit beta 1)
- PAXBP1 (PAX3 and PAX7 binding protein 1)
- ARHGEF7 (Rho guanine nucleotide exchange factor 7)
- FLOT1 (flotillin 1)
- RFX5 (regulatory factor X5)
- CAMK1G (calcium/calmodulin dependent protein kinase IG)
- AQP4 (aquaporin 4)
- CKB (creatine kinase B)
- DLEC1 (DLEC1 cilia and flagella associated protein)
- PLA2G15 (phospholipase A2 group XV)
- AMACR (alpha-methylacyl-CoA racemase)
- AMIGO2 (adhesion molecule with Ig like domain 2)
- ABCF1 (ATP binding cassette subfamily F member 1)
- PRPF31 (pre-mRNA processing factor 31)
- USP14 (ubiquitin specific peptidase 14)
- RALA (RAS like proto-oncogene A)
- ITGB3BP (integrin subunit beta 3 binding protein)
- CYP7B1 (cytochrome P450 family 7 subfamily B member 1)
- AGPAT3 (1-acylglycerol-3-phosphate O-acyltransferase 3)
- CALM1 (calmodulin 1)
- HLA-B (major histocompatibility complex, class I, B)
- MAP2K5 (mitogen-activated protein kinase kinase 5)
- NOSIP (nitric oxide synthase interacting protein)
- JMJD6 (jumonji domain containing 6, arginine demethylase and lysine hydroxylase)
- HROB (homologous recombination factor with OB-fold)
- B3GALT1 (beta-1,3-galactosyltransferase 1)
- FBXW12 (F-box and WD repeat domain containing 12)
- RAC2 (Rac family small GTPase 2)
- GPX2 (glutathione peroxidase 2)
- ABCD2 (ATP binding cassette subfamily D member 2)
- COL9A1 (collagen type IX alpha 1 chain)
- NPC1 (NPC intracellular cholesterol transporter 1)
- CBFB (core-binding factor subunit beta)
- BRD4 (bromodomain containing 4)
- EIF4E2 (eukaryotic translation initiation factor 4E family member 2)
- PHGDH (phosphoglycerate dehydrogenase)
- HAND2 (heart and neural crest derivatives expressed 2)
- NNT (nicotinamide nucleotide transhydrogenase)
- FAM149A (family with sequence similarity 149 member A)
- PSPH (phosphoserine phosphatase)
- BTG3 (BTG anti-proliferation factor 3)
- SORBS3 (sorbin and SH3 domain containing 3)
- DNAJC1 (DnaJ heat shock protein family (Hsp40) member C1)
- PLSCR3 (phospholipid scramblase 3)
- DPP3 (dipeptidyl peptidase 3)
- AMDHD2 (amidohydrolase domain containing 2)
- CD6 (CD6 molecule)
- CROCC (ciliary rootlet coiled-coil, rootletin)
- LIPA (lipase A, lysosomal acid type)
- CCNT2 (cyclin T2)
- HSF1 (heat shock transcription factor 1)
- PTK2B (protein tyrosine kinase 2 beta)
- SQOR (sulfide quinone oxidoreductase)
- STAT5B (signal transducer and activator of transcription 5B)
- ADCY10 (adenylate cyclase 10)
- AKT3 (AKT serine/threonine kinase 3)
- RHOV (ras homolog family member V)
- BHLHE40 (basic helix-loop-helix family member e40)

Gene set: CPC008 A549 6H-BRD-K92158425-10.0
